Organism: Homo sapiens
Source: Harmonizome dataset LINCS L1000 CMAP Chemical Perturbation Consensus Signatures
Set type: small molecule perturbation
Association: gene-small molecule associations by differential expression of gene following small molecule perturbation
Measurement: gene expression by L1000 assay

Increased expression (218):
RHOBTB2, KIF16B, ACE2, WWTR1, MTRR, KCNMB4, CCIN, LGALS1, EDN1, SAMD4A, SERPINB9, ANKRD28, CYTH4, SLC17A1, TH, DENND2A, CEP112, NECTIN3, PTCH1, CCNJL, PPP1R14D, CTNNAL1, PCDHGC3, ACSM1, CARD10,
NR5A1, HSPA12A, RAPGEF5, FAM13B, SPRY4, FKTN, SOWAHC, FLRT3, DCHS1, BRD7P3, ALLC, CYB5A, UGT2A3, RPS6KA3, HSD3B1, FUT8, HELLS, EFCC1, KHDRBS3, ERC1, NXPE3, BPY2, BMP5, HNRNPAB, KLHL4,
CHST5, LY6G6C, LAMC3, MVK, SLC26A3, CDH5, RFTN1, NDRG4, LRRC19, CPA4, SEPTIN10, CHRNA6, EFNB1, NDNF, EPB41L3, CCDC47, QPCTL, ARHGEF10, MAPK8IP2, MCAM, KCNK12, INTS13, MUC3A, FOXF1, ACVRL1,
DRD4, ALDH1A3, TRIM37, WNT1, OGG1, GIPC2, DSN1, TOX, UCN, PRDM11, SACS, CDC42EP1, NAA16, ADGRL2, CHODL, CTSC, PNMA2, TCF7, IFI27, PPEF1, GCM1, HOXD1, ICAM1, TMCC1, SLC22A13,
CNTNAP2, ARMC8, AMACR, C6orf15, ZMAT4, POLR3G, ABCB1, IFI44L, GDAP1, VPS13A, ACADM, UBE2D2, KCNQ2, CHP2, PTPRE, OAS3, NR2F1, ARHGDIB, VCL, HABP4, MOB3B, MAP3K13, LGALS3BP, ADAMTS12, SLF2,
SLC28A2, ERC2, F2RL1, TEK, DRD2, PXMP4, COLQ, SDHA, SGCE, PRKN, TEX14, SLC66A3, RPL23AP32, CDHR2, INAVA, RPS6KA1, SLC6A4, CIAPIN1, ETV3, STX2, SLC47A1, EDNRB, CCDC82, TM4SF1, SLC22A2,
PLAAT3, CNGA3, PRR34, SLC17A3, FSTL1, CAVIN2, FN3K, PIK3C2A, LOC202181, PARM1, IFI6, NPR3, CHRNA1, WWC1, DRD3, SLC24A2, TSPAN7, CHRNA9, PTCH2, SULT1B1, EXOSC5, GLP2R, DPP4, HMGA2, FGL2,
FBLN5, CDKL5, FOXD2, CISH, MINDY3, LPP, CMA1, FTO, OLFML2A, CRHR2, CDC14A, MVB12B, SYNPO, GPC4, PDGFA, SETD3, ATP1A3, BOK, NOP16, GPR39, PRKCA, KRT2, ATR, ENOPH1, DDX10,
NEFM, SPTLC2, RLBP1, FUT7, DGCR5, GLI2, SLC4A8, ANXA2, HHLA2, UBE2J1, AXL, GSTCD, ALOX12B, CUBN, TFPI2, SLC5A1, HEYL, PXMP2

Decreased expression (204):
DHPS, LUC7L, PLCG2, DYNC1I1, AIP, CLEC5A, ENTPD3, CYP2E1, SCMH1, DLX5, PSMB4, LRP1, CCS, SLC27A5, BECN1, LOX, COL15A1, FGF7, HCFC1, SART1, ARHGEF10L, KAT5, HS3ST1, SHMT2, ZDHHC4,
CSN1S1, PPP1R8, HSD17B3, TMED1, PSMB1, CGREF1, DGKB, CPSF4, ASH2L, SRPRB, IFNB1, F5, RAG1, TYK2, ZNF266, TSC2, NFYC, GORASP1, ABCB6, RPL34, APH1B, HLX, MED8, MUC5AC, AEBP1,
SRRM1, PLOD2, POFUT2, SRF, NSFL1C, RRAGA, DHX8, PLPPR1, PHF8, CLSTN1, MASP2, CASC3, WTAP, TRIM27, SAA4, SEC13, PDE4DIP, FGGY, SF3B2, TINF2, COMP, SEC16A, TCN1, NIT1, C11orf24,
NUP133, NIPSNAP1, VEGFC, PCK2, LTF, MED23, AARS1, DPP3, RBM23, LMF1, RAF1, ASCC1, NDUFV2, PKD1, GLUL, NAA50, CTSB, IFT122, NUPR1, MBD4, STEAP3, SLC36A1, THOC1, STAMBP, POLDIP3,
SIM2, RBM4B, COL11A1, INTS5, NAXD, SLC35A1, MR1, RBM15B, WASF2, PEF1, PAX9, ALG6, PPIG, TBC1D2B, UBE2I, GNL1, HGD, HABP2, ADAM28, WBP1L, PACRG, CDK2AP2, ZBTB5, YIPF2, GRB14,
CDC5L, LRRC15, P4HA2, PPIE, DLG3, RBMX, ERMAP, ILF3, CYP4F3, KAT8, CDC20, DCPS, RBM4, CUL4B, CTCF, TMEM248, CCL7, YJU2B, LRRC47, CCL16, ALDH5A1, DLX6, RBM5, TTC4, UAP1,
SQOR, KIF25, NOTCH2, TSPYL5, MMP14, ICA1, CCPG1, ESPL1, CEL, PATZ1, PHGDH, DAXX, BACE1, MAGED1, TMEM134, COXFA4L2, GTF2H5, LOC155060, DEPTOR, CLK3, LRRC40, SON, TUT1, SETD1B, GPNMB,
PPP1CA, MEN1, GPR18, CLK2, CPT1A, ATP12A, KIAA0319, SMARCA4, IFNG, FOCAD, FAM149A, RING1, ADAMTS2, FKBP4, GSDMB, MMP13, ZNF273, RPA2, TSPOAP1, CEP131, STX4, H1-2, RNF141, MED20, MLX,
DENND4B, GPX2, ZNF282, CRTAM

Gene set: BRD-K87617154
